Set: LJP006 SKBR3 24H-AZD-5438-3.33
Species: Homo sapiens
Database: Enrichr library LINCS L1000 Chem Pert
Set type: genes differentially expressed after treatment with a drug or compound
Resource: https://clue.io/

Up-regulated or higher (83):
ABR, ACKR3, ADGRA3, AGT, AMPD3, ANKRD10, ARPP19, AUTS2, CA2, CALB1, CALML4, CCNB1IP1, CELF2, CLIC5, CTSC, CXCL14, DDC, DUSP7, ECM1, ELANE, EPB41L3, ESR2, FAM171A1, FASTKD5, FKBP14,
FOLR1, FOXF1, GBA3, GDF15, GPR37, H2BC5, HMGCS2, HMOX1, HSD17B11, IDH3A, IFI27, IFIT3, IFITM1, IL32, INTS3, JADE2, LCP1, LEF1, MAGEA3, MAGEA6, MAN2B1, MFAP5, MICB, MYRF, PDCD6IP,
PHGDH, PLTP, PPIF, PRAME, PRPF4, PSD3, PTP4A1, PUDP, RABGGTB, RAP1GAP2, RHOF, RPS6KA1, RSL1D1, RYBP, SEMA3B, SERPINE2, SLC12A7, SLC2A3, SLC39A4, SLC39A8, SST, STX3, TBXA2R, TCIM, TICAM1,
TMED10, TOR4A, TPD52, TSPAN7, UQCRH, WDR45B, ZNF274, ZNF91

Down-regulated or lower (169):
CDKN3 H2AX CCNA2 PHLDA1 NID2 PDE8B MGP ADGRG2 GPD1L KRT15 AKAP7 DBI RIN2 SFRP4 LANCL2 TOP2A ENPP1 CHRDL1 TGFB3 PLAU CAV2 LDB2 NMB HERPUD1 TNFAIP6
LTF IGFBP5 SMC4 KRT5 CENPU CMAHP CD36 CHI3L1 CD24 ANXA1 CX3CR1 KANK1 C4BPA RRM2 KIF4A MEIS2 TNFRSF12A SCPEP1 ALDH1A3 MMP9 CENPF EGR1 PGRMC2 CADM1 EGR2
TMEM50A CENPE XBP1 UBE2S VAMP1 CCN1 TMSB15A S100A6 TFF3 GLRX ANXA2 NETO2 CLU HMGN3 MYBL1 KRT23 CSTA ITM2A NUSAP1 CILP TMT1A HMGB2 RGS13 TPM1 PTN
VCAN RNASE4 SYNCRIP COL8A2 FOSB CRYBG1 FKBP11 LAT2 MATN2 MPPED2 PBX1 RGCC RNF128 ITGBL1 SPOCK1 APOBEC3B PYGL GARRE1 KIF20A ANPEP CTNND1 WDTC1 LGALS3 ID2 INHBB
POLE2 HACD3 SPARC CRISPLD2 PLK1 DLGAP5 CAPG LXN FABP4 ALDH2 GRB7 PTTG1 NDN CES1 PLS3 EFEMP1 TACSTD2 PLSCR4 RARRES1 MET FXYD6 TSPAN13 SCGB2A2 AZGP1 GAS1
GABRP PDLIM5 UCHL1 FXYD3 SPP1 GTPBP8 LRRC15 MPZL2 CCNB2 CHIC2 TRMT5 DHRS3 VTCN1 NNMT ID4 SGK1 LRRC17 KRT14 COL5A2 LEPR SERPINE1 KCNMA1 BCHE PSIP1 CKS2
KRT81 LOX TPM2 BASP1 AHNAK ASPM NEK2 LTBP1 CD59 EPAS1 PAFAH1B3 OLFML2B ALDH1A1 LAMA4 NDC80 EFHD1 NRN1 LMCD1 TIMM8B
